FOXP3 ACTIVATION HUMAN GSE41087 CREEDSID GENE 1054 UP
Homo sapiens, ChEA3 benchmark signatures

Content: genes that go up after a single transcription factor is knocked out, knocked down or overexpressed (GEO study)

Genes (303):
ABCE1, ACTA2, ACTL6A, ADAMTS1, ADCY1, ADGRG1, ADGRG5, ALG8, ANK3, APBB2, APOBEC3G, ATPSCKMT, AURKA, BATF, BCAT1, BCL2L1, BIRC3, BMP2, BTLA, CACNA2D1, CAV1, CCDC146, CCL1, CCL3, CCL3L3,
CCL4, CCL4L1, CCNB1, CCR4, CCR6, CCR8, CD200, CD244, CD27, CD86, CD93, CDC6, CDK1, CDK6, CENPH, CEP55, CEP78, CFH, CISH, CRLF2, CRTAM, CSF2, CTSH, CTSO, CTSW,
CTTNBP2NL, CUZD1, CX3CR1, CXCL10, CXCL13, CXCL8, CYB561, CYB5A, CYP51A1, CYP7B1, DDIT4L, DEPDC1, DERA, DGKI, DHFR, DSCC1, DUSP19, DUSP5, DUSP6, EGR1, EGR2, EHD3, EHD4, ELAPOR2, ELOVL4,
ENC1, ENOX1, ENPP2, EOMES, ETV1, EVC, EVC2, FAABTP, FABP5P3, FAM110B, FAM111B, FAM169A, FAM24B, FASLG, FGFBP2, FGGY, FLNA, FN1, FOS, FREM2, GCA, GEMIN4, GGTLC1, GINS1, GINS3,
GLA, GLDC, GLUL, GNG12, GNLY, GOLIM4, GPAT2, GPR141, GPR18, GPR65, GZMB, H3C12, H3C6, HAS2, HAVCR2, HBEGF, HEG1, HHLA2, HLX, HMMR, HS3ST3B1, IER3, IFIT5, IFNG, IGF1,
IKZF4, IL13, IL1A, IL21, IL21R, IL26, IL3, IL3RA, IL7R, ING3, INPP1, ITGAX, JAKMIP1, JUN, KCNA2, KCNJ13, KCNK5, KCNN4, KIFBP, KLHL4, KYNU, LCMT2, LEF1, LHFPL6, LHX9,
LIN7A, LTA, LURAP1L, MACROH2A2, MAL, MAT2A, MB21D2, MICAL2, MICU2, MINPP1, MIR155HG, MOSPD2, MPDU1, MREG, MSC, MSH2, MSMO1, MT2A, MYC, MYOF, NAB1, NCALD, NCAM1, NCR3, NDNF,
NDUFAF1, NEFH, NELL2, NIPAL2, NME8, NMRK1, NOD2, NOLC1, NOP14, NT5DC2, NTRK2, OLIG3, OR52K3P, OSM, PAK1IP1, PAX8-AS1, PCDHA4, PDK4, PECAM1, PEX5L, PHLDA1, PIR, PLAGL2, PLEK, PLK2,
PLP2, PLS3, PMCH, POLR1B, POLR1C, PON2, POPDC1, PPID, PRSS23, PRUNE2, PTGIR, PTGIS, PTH2R, PTPN3, PTPRM, RARG, RBMS3, RBMY2EP, RBPMS, RCN1, RGS16, RGS18, RIOX2, RNASEL, RNU1-28P,
RORB, RRM2, RSAD2, RXYLT1, SACS, SDC4, SELL, SEMA4A, SERPINB8, SGCB, SGPP2, SH2D1B, SHC4, SIM1, SIRPG, SIX1, SLC26A4, SLC27A2, SLC41A2, SLC75A1, SMIM30, SNORD116-21, SORD, SPDL1, SPEF2,
SPN, SPOCK1, SQLE, STAMBPL1, STARD13, SYNE3, TBX20, TBXAS1, TCF4, TFRC, TIMD4, TIMM8A, TMEM120A, TMEM216, TMEM244, TMEM97, TNF, TNFAIP8, TNFRSF4, TNFRSF9, TNFSF10, TNFSF4, TNIP3, TP63, TPST2,
TRGV7, TRIO, TRPS1, TSPAN15, TSPAN2, TUBB4B, TXK, UCP3, UMPS, UTP11, UTS2B, VCAM1, VCL, VSIG1, WDHD1, WDR41, XCL1, XCL2, YRDC, ZBED2, ZBTB9, ZC3H12C, ZNF287, ZNF35, ZNF438,
ZNF626, ZNF649, ZNF683
